Organism: Homo sapiens
Source: Enrichr library HDSigDB Human 2021
Set type: gene signatures collected for Huntington's disease research
Resource: https://www.hdinhd.org/

Genes (170):
ABCC2, ADAMTS9, AIDA, ALYREF, ARHGEF3, ATRNL1, BATF, BMP5, BROX, CACNA2D1, CCDC88B, CHIA, CHST9, CLDN16, CLDN34, CYP2B6, EIF3H, EIF4A3, EIF4ENIF1, EPM2AIP1, FCGR2A, FCGR2B, FCGR2C, FER1L4, FOXP1,
GADD45A, GGCT, HECTD1, HPF1, HRH1, IGHV1-18, IGHV1-2, IGHV1-24, IGHV1-3, IGHV1-38-4, IGHV1-45, IGHV1-46, IGHV1-58, IGHV1-69, IGHV1-69-2, IGHV1-69D, IGHV1-8, IGHV1OR15-1, IGHV1OR15-9, IGHV1OR21-1, IGHV2-26, INVS, ITGB2, KCNN4, KIAA1217,
KIAA1549L, KLK1, KRTAP10-1, KRTAP10-10, KRTAP10-11, KRTAP10-12, KRTAP10-2, KRTAP10-3, KRTAP10-4, KRTAP10-5, KRTAP10-6, KRTAP10-8, KRTAP10-9, LBP, LIPF, LRIT1, LRRC36, MAFF, MLH1, MRGPRX2, MRGPRX3, MRGPRX4, MROH2A, MRTFA, MYRIP,
NAT8, NAT8B, NFKB1, NLRP10, NOS1AP, ODAM, OR2D3, OR2Z1, OR4C15, OR4C45, OR52N4, OR56B4, OR5A2, OR5AN1, OR5L1, OR5L2, OR7A10, OR7A17, OR7A2P, OR9K2, PCDHB5, PCNA, PCSK2, PDSS2, PHYHIPL,
PLCXD3, PLEKHA7, QRFPR, QRICH2, R3HDM2, RBBP5, RGS7, RNASE2, RNASE3, RPL37A, RPL37AP8, RPS6KA2, RYBP, SCARA5, SERPINA3, SFI1, SH3D19, SLC12A8, SLC17A1, SLC28A2, SNAPC3, SNTB1, SNX33, SP110, SPDEF,
SPOP, SPRED1, TACSTD2, TANGO2, TCL1B, TLE7, TMEM125, TMEM267, TRAV12-1, TRAV12-2, TRAV12-3, USP17L1, USP17L10, USP17L11, USP17L12, USP17L13, USP17L15, USP17L17, USP17L18, USP17L19, USP17L2, USP17L20, USP17L21, USP17L22, USP17L24,
USP17L25, USP17L26, USP17L27, USP17L28, USP17L29, USP17L3, USP17L30, USP17L4, USP17L5, USP17L6P, USP17L7, USP17L8, USP40, USP43, ZNF136, ZNF268, ZNF333, ZNF484, ZNF583, ZSCAN4

Gene list: Genes With An Increase Of EZH2 Binding In Their Promoter Regions In Corpus Callosum Of BN Vs BACHD Mice PMID31015293
Study: PMID:31015293
